Silenced gene: RBL1
Species: Homo sapiens
Database: CM4AI KOLF21J CRISPRi Gene Perturbation Atlas, Harmonizome

Up-regulated genes (253):
OOSP1, MYPN, ASCL1, CLEC4D, RAMP3, COLGALT1, LCN10, GFRAL, PLAAT2, EMC3, SMIM10L1, TAS2R41, SRPK1, SNTN, HMCN2, CDC20B, KY, GDPD3, TEKT5, P2RX6, CNR2, PRKAG1, CASP4, PRR14L, DLX3,
GABRQ, ERAP2, AMER2, GPR150, GABRR1, KLHL1, GCNT3, OR14J1, SOSTDC1, ZNF705D, GARIN6, HES3, PLEK2, PTCRA, SLC4A1, PHLDA3, CARD16, LMOD3, RSPH1, MYH8, CACNG3, ZFP1, TMEM190, ZNF680, UBXN7,
NDRG1, PCDH8, CCDC136, MAGIX, PKD2L1, ADAP1, CTNNA1, CYP4F12, EZHIP, TOMM20L, NR4A3, PDCD4, RNF24, MAPK11, POMK, SLC35D3, PDILT, PPP1R42, GNG7, NHLRC1, STARD6, GOLGA6D, SLC66A3, ASB13, P2RY6,
CWH43, AMER3, BNC1, RBM42, MAGEA2, FAM221B, PRDM6, PTPN3, CATSPERZ, ADRB2, GPR45, LEF1, ADGRG3, TMPRSS15, NCAPH, SOX18, BSND, METRNL, HIC1, DUSP26, BTBD2, ZMYND8, ATOH7, LIN28A, FOXC2,
LILRA6, MPZL1, RBFOX1, CD274, LTBP2, FSCN2, LOC124902436, B3GNT8, TEKTL1, JUP, CGB2, TMEM244, LMO1, SFTPD, DNA2, RSPO1, TBC1D21, MAT1A, R3HDML, FXN, RAD51AP2, BEX1, SKA3, CHRD, TMEM214,
SV2B, LRRC73, SRPRA, TAS2R5, IL1R2, PMCH, NANOS3, ITGB6, MAMLD1, GSC2, GOLGA8R, RESF1, ASB11, CFAP54, NUGGC, TMEFF2, FMOD, CSTL1, COXFA4L2, UTS2R, ZNF559, SLC10A5, CERS3, F5, ABCA10,
HBZ, KRT15, SLC26A9, SLC22A24, TDRD7, FRK, SERPINB5, TSLIG3B, PAX5, MYBPHL, LOC124906892, CCL22, KMO, CPN2, C1orf141, ELF4, AKR7L, SEPTIN12, IFIT1B, IYD, NXPH4, TARM1, HEATR9, DMTN, SCG2,
AKR1C2, IFIT2, BMERB1, C20orf204, GSC, C6orf58, CELF6, CYB5R5, SMTNL1, LY6H, HELB, RLBP1, SPATA17, HBB, CRHR1, CTDSPL2, GIMAP4, BAHD1, LOX, C15orf62, RBBP8NL, PTGIR, TMEM235, PNOC, CCNB3,
A3GALT2, OR14K1, CPQ, MZB1, SLC7A4, DLG5, RHEBL1, POF1B, SIX2, DAW1, PROX2, IGSF22, FAM90A11, RASSF10, ARL14EPL, ULBP1, ACOT1, LRRC46, RAP1GAP2, C10orf62, H2BW2, NR1H4, SPACA3, KIF19, SLC28A3,
ERICH3, LOC112694756, SLC46A2, CHRDL2, CKM, IL1A, KCTD6, RFWD3, HBA1, RPS6KB2, SPMAP2L, HRH1, SYT5, LRRC63, MUC22, SIAH3, SLC52A1, NPR3, TDRD6, PHKA1, CCDC42, MYF6, CFAP47, CSGALNACT1, GDF9,
PIGZ, QRICH1, CMTM5
